CRCGN013_HEPG2_24H:F03
Homo sapiens, Harmonizome dataset Carcinogenome Chemical Perturbation Carcinogenicity Signatures

ethyl alcohol 10.6 um perturbation at 24 h in HEPG2 (Carcinogenome)

Set type: small molecule perturbation
Association: gene-small molecule perturbation associations by differential expression of gene following small molecule perturbation
Measurement: gene expression by L1000 assay

Increased expression (26):
P4HTM, MINDY1, PPARG, SNX7, LSR, CCL2, PTGS2, CARMIL1, BACE2, YTHDF1, HLA-DRA, MYLK, INSIG1, PNKP, SSBP2, OXCT1, ETS1, DYRK3, SH3D19, PREB, CCNA1, HOOK2, MLLT11, LPAR2, SLC25A13,
TREM1

Decreased expression (24):
GNAS, RGS2, FASTKD5, DHRS7, PPP2R5E, C2CD5, RFC2, TCTN1, MVP, IARS2, SLC35F2, HERPUD1, FIP1L1, CCNB2, S100A4, GHR, ZNF586, LAGE3, ERBB2, WASHC4, RALA, PKIG, CAB39, TWF2
